Organism: Homo sapiens
Source: Enrichr library LINCS L1000 Chem Pert
Set type: genes differentially expressed after treatment with a drug or compound
Resource: https://clue.io/

Up-regulated or higher (77):
BDH2, ATP6V1E1, TNF, HCG4B, EHMT1, APBB2, ADCY2, DDX3X, HSPH1, ASGR2, KCNJ12, GNG5, ADCK2, CCL5, LINC01565, B3GALT1, CANT1, GJB5, CCND1, CHMP6, FAM149B1, CDH4, CCKAR, H4C4, CFAP410,
BZW1, PTK2B, PMM2, ERGIC3, CACFD1, OSER1, ILK, ERAP1, DLGAP4, ANK2, HLA-DMA, EIF1B, HDAC6, SYNGR3, DDR1, BLZF1, CHD1L, GSN, EHD1, FGA, BNC2, CEP97, SNHG20, CELSR3, DIAPH2-AS1,
SDHB, MELK, AMZ2, CNTN1, TMEM267, RUVBL1, ALDH3A2, MROH9, TNK2, BRCA2, POLD4, MISP, CGREF1, RAB27A, APOC4, H3C8, APC2, PRR5, BCR, ARHGAP25, CRIM1, MAPKAPK5-AS1, AMIGO2, KIAA0753, SH3BP5,
CA4, BBX

Down-regulated or lower (58):
- ALDH7A1 (aldehyde dehydrogenase 7 family member A1)
- AP3S2 (adaptor related protein complex 3 subunit sigma 2)
- ATG9A (autophagy related 9A)
- ATN1 (atrophin 1)
- ATP2B1 (ATPase plasma membrane Ca2+ transporting 1)
- ATP6V0A1 (ATPase H+ transporting V0 subunit a1)
- AURKA (aurora kinase A)
- BCLAF1 (BCL2 associated transcription factor 1)
- BEND5 (BEN domain containing 5)
- BMP1 (bone morphogenetic protein 1)
- CALU (calumenin)
- CDH6 (cadherin 6)
- CDKL3 (cyclin dependent kinase like 3)
- CEP104 (centrosomal protein 104)
- CNOT3 (CCR4-NOT transcription complex subunit 3)
- CNOT8 (CCR4-NOT transcription complex subunit 8)
- CREB3L1 (cAMP responsive element binding protein 3 like 1)
- CSGALNACT2 (chondroitin sulfate N-acetylgalactosaminyltransferase 2)
- CWH43 (cell wall biogenesis 43 C-terminal homolog)
- CXCR4 (C-X-C motif chemokine receptor 4)
- CYP2A7 (cytochrome P450 family 2 subfamily A member 7)
- DLGAP1 (DLG associated protein 1)
- DTNA (dystrobrevin alpha)
- DUOX2 (dual oxidase 2)
- EBP (EBP cholestenol delta-isomerase)
- EHD4 (EH domain containing 4)
- FOXM1 (forkhead box M1)
- GAPDH (glyceraldehyde-3-phosphate dehydrogenase)
- HAVCR1 (hepatitis A virus cellular receptor 1)
- HTR2C (5-hydroxytryptamine receptor 2C)
- HTR3A (5-hydroxytryptamine receptor 3A)
- IGHM (immunoglobulin heavy constant mu)
- IMPDH1 (inosine monophosphate dehydrogenase 1)
- INTS9 (integrator complex subunit 9)
- ISG20 (interferon stimulated exonuclease gene 20)
- ITGB5 (integrin subunit beta 5)
- JAK2 (Janus kinase 2)
- KIFBP (kinesin family binding protein)
- LILRB2 (leukocyte immunoglobulin like receptor B2)
- LPCAT4 (lysophosphatidylcholine acyltransferase 4)
- MAP2K2 (mitogen-activated protein kinase kinase 2)
- MEAK7 (MTOR associated protein MEAK7)
- MEIS3P1 (Meis homeobox 3 pseudogene 1)
- MTMR7 (myotubularin related protein 7)
- NBR1 (NBR1 autophagy cargo receptor)
- NCR3 (natural cytotoxicity triggering receptor 3)
- NPHS1 (NPHS1 adhesion molecule, nephrin)
- NPHS2 (NPHS2 stomatin family member, podocin)
- PLK1 (polo like kinase 1)
- PPID (peptidylprolyl isomerase D)
- RASGRF1 (Ras protein specific guanine nucleotide releasing factor 1)
- RETREG2 (reticulophagy regulator family member 2)
- RETSAT (retinol saturase)
- TCF12 (transcription factor 12)
- TCF3 (transcription factor 3)
- TEAD3 (TEA domain transcription factor 3)
- TESK1 (testis associated actin remodelling kinase 1)
- TM4SF1 (transmembrane 4 L six family member 1)

Gene set: CPC014 SKB 24H-stock1n-27488-10.0
